Silenced gene: ZNF641
Species: Homo sapiens
Database: CM4AI KOLF21J CRISPRi Gene Perturbation Atlas, Harmonizome

Up-regulated genes (213):
AADACL3 ABCA8 ABHD15 ACE2 ACSBG2 ADAD1 ADGRE1 ADGRL3 ADH1A ADH6 ALLC AMIGO3 ANKRD30A ANKRD40CL ANPEP APOBEC4 APOC4 ASCL5 ASGR2 ATP1B3 ATP6V1C1 BCAP31 BRD9 BSX C11orf87
C18orf63 C22orf42 C8orf89 CA1 CACNB4 CACNG1 CAPS CARD18 CBLIF CCDC178 CCDC38 CD2AP CD300LF CDH17 CDO1 CEMP1 CHST2 CIMAP1D CLN5 CNGB1 CNGB3 CTNNBIP1 CYP2C9 CYP3A7 DCHS1
DENR DISC1 DR1 DSPP DYNAP ELFN2 EMCN ENPP3 ERCC3 ERFE ERVW-1 ETHE1 ETV2 EVPLL FAM186A FAM81B FBRS FBXO40 FCER2 FNDC1 FOXD1 FXYD6 FZD5 GALNT15 GALNT18
GGT5 GHITM GRIN2C GSDMC H2BW1 HGFAC HHIPL2 HNF4A IL15RA IL1RN IL37 IL5RA IMPG2 INAFM1 IRGM ISYNA1 ITK IZUMO3 JAML KCNA5 KCNN1 KIAA1614 KISS1 KLK15 KLRF1
KRR1 LAMB3 LBHD1 LCA5L LCN1 LORICRIN LYVE1 MAP2K3 MAP3K7CL MAPK11 MEIS1 METTL18 MIOX MOBP MORN5 MRC1 MT1G MT1M MTNR1A MUC6 MYCT1 MYZAP NFILZ NHLRC1 NOTUM
NPFF NRIP2 NTRK2 OR2AJ1 OR3A1 OR6B3 OTUD1 PAX8 PCDHA6 PLCB1 PNLIPRP3 POLE POPDC3 PPP1R3G PQBP1 PRR23C PRRT1B PRSS51 PRSS55 PSKH2 PSMB10 PTPRH PXT1 RAX2 REV3L
RFX4 RHAG RIMOC1 RIPK3 RPL27 RPL4 RTBDN SCD5 SCML1 SEMG1 SERPINB3 SERPINB7 SHCBP1 SIRT1 SLC17A3 SLC22A11 SLC22A24 SLC23A1 SLC25A45 SLC31A2 SLC37A2 SLC47A2 SLC5A7 SLC6A18 SLITRK1
SMIM43 SMPD1 SOSTDC1 SOX1 SP100 SPEM1 SPINK7 SPMIP3 SPMIP9 SRPK3 STAB1 SULT1C4 SULT2B1 SYCP1 SYN1 TAS2R1 TAS2R46 TCP11 TEKTL1 TEX48 TEX52 TFAP2A TMEM119 TMEM190 TMEM213
TMEM275 TMPRSS13 TNFRSF6B TNFRSF9 TSPAN16 TUBB8B UBASH3A UBE2U UNC45B USP20 XKRX ZFHX4 ZNF703
